# CPC014 HCC515 6H-BRD-K70161581-10.0

Organism: Homo sapiens
Source: Enrichr library LINCS L1000 Chem Pert
Set type: genes differentially expressed after treatment with a drug or compound
Resource: https://clue.io/

Up-regulated or higher (134):
- AASS (aminoadipate-semialdehyde synthase)
- ACVR1 (activin A receptor type 1)
- ADCY2 (adenylate cyclase 2)
- AKT1 (AKT serine/threonine kinase 1)
- ALDH3B1 (aldehyde dehydrogenase 3 family member B1)
- ANXA4 (annexin A4)
- AP3D1 (adaptor related protein complex 3 subunit delta 1)
- AP3S2 (adaptor related protein complex 3 subunit sigma 2)
- APC (APC regulator of Wnt signaling pathway)
- APC2 (APC regulator of Wnt signaling pathway 2)
- APOOL (apolipoprotein O like)
- ARHGAP19 (Rho GTPase activating protein 19)
- ARHGAP22 (Rho GTPase activating protein 22)
- ASGR2 (asialoglycoprotein receptor 2)
- ATF4 (activating transcription factor 4)
- ATP11B (ATPase phospholipid transporting 11B (putative))
- BACE1 (beta-secretase 1)
- BCL6 (BCL6 transcription repressor)
- BCLAF1 (BCL2 associated transcription factor 1)
- BIRC2 (baculoviral IAP repeat containing 2)
- BLZF1 (basic leucine zipper nuclear factor 1)
- BRAP (BRCA1 associated protein)
- BRD4 (bromodomain containing 4)
- BTBD3 (BTB domain containing 3)
- BZW1 (basic leucine zipper and W2 domains 1)
- C11orf71 (chromosome 11 open reading frame 71)
- C19orf53 (chromosome 19 open reading frame 53)
- CALU (calumenin)
- CAMTA1 (calmodulin binding transcription activator 1)
- CAPRIN1 (cell cycle associated protein 1)
- CASC3 (CASC3 exon junction complex subunit)
- CCDC144A (coiled-coil domain containing 144A)
- CCDC59 (coiled-coil domain containing 59)
- CCDC81 (coiled-coil domain containing 81)
- CCKBR (cholecystokinin B receptor)
- CCR9 (C-C motif chemokine receptor 9)
- CD300A (CD300a molecule)
- CD40 (CD40 molecule)
- CD44 (CD44 molecule (IN blood group))
- CDC40 (cell division cycle 40)
- CDC42EP1 (CDC42 effector protein 1)
- CDKN2D (cyclin dependent kinase inhibitor 2D)
- CENPS (centromere protein S)
- CEP76 (centrosomal protein 76)
- CETN1 (centrin 1)
- CGREF1 (cell growth regulator with EF-hand domain 1)
- CHD3 (chromodomain helicase DNA binding protein 3)
- CKB (creatine kinase B)
- COCH (cochlin)
- COL4A1 (collagen type IV alpha 1 chain)
- COL8A1 (collagen type VIII alpha 1 chain)
- COL9A3 (collagen type IX alpha 3 chain)
- COLGALT2 (collagen beta(1-O)galactosyltransferase 2)
- CPD (carboxypeptidase D)
- CREBBP (CREB binding lysine acetyltransferase)
- DBR1 (debranching RNA lariats 1)
- DCAF11 (DDB1 and CUL4 associated factor 11)
- DGCR11 (DiGeorge syndrome critical region gene 11)
- DHRS12 (dehydrogenase/reductase 12)
- DHRS2 (dehydrogenase/reductase 2)
- DHRS7 (dehydrogenase/reductase 7)
- DNM1 (dynamin 1)
- EIF3M (eukaryotic translation initiation factor 3 subunit M)
- ELOVL2 (ELOVL fatty acid elongase 2)
- EPS8L2 (EPS8 signaling adaptor L2)
- ERAL1 (Era like 12S mitochondrial rRNA chaperone 1)
- EXOSC9 (exosome component 9)
- EXPH5 (exophilin 5)
- FAIM (Fas apoptotic inhibitory molecule)
- FAM135A (family with sequence similarity 135 member A)
- FBXL12 (F-box and leucine rich repeat protein 12)
- FBXL6 (F-box and leucine rich repeat protein 6)
- FCGR3B (Fc gamma receptor IIIb)
- FLJ42627 (uncharacterized LOC645644)
- FOXG1 (forkhead box G1)
- FSCN2 (fascin actin-bundling protein 2, retinal)
- G6PC2 (glucose-6-phosphatase catalytic subunit 2)
- GADD45B (growth arrest and DNA damage inducible beta)
- GAS8-AS1 (GAS8 antisense RNA 1)
- GGA1 (golgi associated, gamma adaptin ear containing, ARF binding protein 1)
- GHR (growth hormone receptor)
- GP6 (glycoprotein VI platelet)
- GRN (granulin precursor)
- GSG1 (germ cell associated 1)
- GTF2H3 (general transcription factor IIH subunit 3)
- GTPBP1 (GTP binding protein 1)
- H2BC8 (H2B clustered histone 8)
- H4C4 (H4 clustered histone 4)
- HHEX (hematopoietically expressed homeobox)
- HLA-DRA (major histocompatibility complex, class II, DR alpha)
- HNRNPH3 (heterogeneous nuclear ribonucleoprotein H3)
- HOMER2 (homer scaffold protein 2)
- IFT122 (intraflagellar transport 122)
- IL13RA1 (interleukin 13 receptor subunit alpha 1)
- KCNJ3 (potassium inwardly rectifying channel subfamily J member 3)
- KIF2C (kinesin family member 2C)
- KLHL21 (kelch like family member 21)
- LIMS1 (LIM zinc finger domain containing 1)
- NKAPD1 (NKAP domain containing 1)
- NOS3 (nitric oxide synthase 3)
- NOSIP (nitric oxide synthase interacting protein)
- NOX4 (NADPH oxidase 4)
- NPHP4 (nephrocystin 4)
- NTRK2 (neurotrophic receptor tyrosine kinase 2)
- PAGR1 (PAXIP1 associated glutamate rich protein 1)
- PAX4 (paired box 4)
- PLCE1 (phospholipase C epsilon 1)
- PLS1 (plastin 1)
- PLXDC1 (plexin domain containing 1)
- PLXNA1 (plexin A1)
- PPIL2 (peptidylprolyl isomerase like 2)
- PPP1R17 (protein phosphatase 1 regulatory subunit 17)
- PRCP (prolylcarboxypeptidase)
- PSMB8 (proteasome 20S subunit beta 8)
- PSMC4 (proteasome 26S subunit, ATPase 4)
- PTK2B (protein tyrosine kinase 2 beta)
- RAP1GAP (RAP1 GTPase activating protein)
- RFX5 (regulatory factor X5)
- RHOV (ras homolog family member V)
- RNASEH2A (ribonuclease H2 subunit A)
- RNASET2 (ribonuclease T2)
- RNH1 (ribonuclease/angiogenin inhibitor 1)
- RNMT (RNA guanine-7 methyltransferase)
- RPL31 (ribosomal protein L31)
- SIRT3 (sirtuin 3)
- SORBS3 (sorbin and SH3 domain containing 3)
- STIMATE (STIM activating enhancer)
- TANK (TRAF family member associated NFKB activator)
- TCP11L1 (t-complex 11 like 1)
- TIMCC (TIM double twin CX3C motif chaperone)
- TLCD3A (TLC domain containing 3A)
- TRIM13 (tripartite motif containing 13)
- UTP14A (UTP14A small subunit processome component)
- ZC3H7B (zinc finger CCCH-type containing 7B)

Down-regulated or lower (69):
APEH, RFC5, CAMSAP2, CCL18, ZNHIT6, ATRX, ENOPH1, ODAD2, NPAS2, PGGT1B, ENPP1, KRT31, IMPDH1, ABHD6, RIMBP2, EID1, CMAS, CCDC40, INHBE, EIF2B3, SPICE1, PTPRB, FAM149B1, PIK3R3, ZNF862,
SLC26A1, TMT1A, OR7A5, NPM1, GNA15, ACKR4, DHX38, H3C11, CAPRIN2, DDIT4, CCND2, CYSLTR2, HAX1, COPS8, HUS1, COX7A2, NRF1, KCND3, OPRM1, SYNRG, GRM4, ITIH4, HMBS, ERVMER34-1, PHC1,
CDC14B, H3-3B, FOXD2, TAF6, NR3C1, CHIC2, PTPN21, ABCA6, ADD3, KRT38, KCNK5, GGCX, ATP6V0A1, COX7B, HLA-DRA, COPS7B, CXCL2, SIGLEC8, LAMB4
